Organism: Homo sapiens
Source: Enrichr library LINCS L1000 Chem Pert
Set type: genes differentially expressed after treatment with a drug or compound
Resource: https://clue.io/

Up-regulated or higher (70):
- DUSP1 (dual specificity phosphatase 1)
- NPM1 (nucleophosmin 1)
- GADD45A (growth arrest and DNA damage inducible alpha)
- IL1R1 (interleukin 1 receptor type 1)
- DICER1 (dicer 1, ribonuclease III)
- NOX4 (NADPH oxidase 4)
- ATP2B1 (ATPase plasma membrane Ca2+ transporting 1)
- GAPVD1 (GTPase activating protein and VPS9 domains 1)
- GP2 (glycoprotein 2)
- CADM4 (cell adhesion molecule 4)
- APOE (apolipoprotein E)
- NPY (neuropeptide Y)
- PPIL2 (peptidylprolyl isomerase like 2)
- CALU (calumenin)
- ADH5 (alcohol dehydrogenase 5 (class III), chi polypeptide)
- HLA-DRA (major histocompatibility complex, class II, DR alpha)
- CDC14B (cell division cycle 14B)
- TMEM97 (transmembrane protein 97)
- EXOG (exo/endonuclease G)
- DAG1 (dystroglycan 1)
- GHR (growth hormone receptor)
- NOLC1 (nucleolar and coiled-body phosphoprotein 1)
- SLC26A1 (solute carrier family 26 member 1)
- CCR9 (C-C motif chemokine receptor 9)
- NOTCH1 (notch receptor 1)
- DCLK1 (doublecortin like kinase 1)
- AHCYL2 (adenosylhomocysteinase like 2)
- CCNA1 (cyclin A1)
- BMP15 (bone morphogenetic protein 15)
- SMG7-AS1 (SMG7 antisense RNA 1)
- ASIC2 (acid sensing ion channel subunit 2)
- CD3E (CD3 epsilon subunit of T-cell receptor complex)
- TMEM230 (transmembrane protein 230)
- LAMB4 (laminin subunit beta 4)
- PRKCQ (protein kinase C theta)
- ENPP1 (ectonucleotide pyrophosphatase/phosphodiesterase 1)
- STK10 (serine/threonine kinase 10)
- ARHGAP28 (Rho GTPase activating protein 28)
- DSG2 (desmoglein 2)
- HIF3A (hypoxia inducible factor 3 subunit alpha)
- RIPOR1 (RHO family interacting cell polarization regulator 1)
- CARD10 (caspase recruitment domain family member 10)
- GOLGA1 (golgin A1)
- ALAS1 (5'-aminolevulinate synthase 1)
- CHMP6 (charged multivesicular body protein 6)
- CLEC11A (C-type lectin domain containing 11A)
- STUM (stum, mechanosensory transduction mediator homolog)
- C10orf95 (chromosome 10 open reading frame 95)
- CBFA2T2 (CBFA2/RUNX1 partner transcriptional co-repressor 2)
- RASA1 (RAS p21 protein activator 1)
- CRISP1 (cysteine rich secretory protein 1)
- DIO1 (iodothyronine deiodinase 1)
- CCDC144A (coiled-coil domain containing 144A)
- CCT8 (chaperonin containing TCP1 subunit 8)
- PLS1 (plastin 1)
- C1QA (complement C1q A chain)
- KAT8 (lysine acetyltransferase 8)
- C1QB (complement C1q B chain)
- APMAP (adipocyte plasma membrane associated protein)
- EPS8L1 (EPS8 signaling adaptor L1)
- ANKRA2 (ankyrin repeat family A member 2)
- EDEM3 (ER degradation enhancing alpha-mannosidase like protein 3)
- RETREG2 (reticulophagy regulator family member 2)
- SPAG7 (sperm associated antigen 7)
- DR1 (down-regulator of transcription 1)
- NFIB (nuclear factor I B)
- NOX5 (NADPH oxidase 5)
- LAP3 (leucine aminopeptidase 3)
- CA12 (carbonic anhydrase 12)
- NPM3 (nucleophosmin/nucleoplasmin 3)

Down-regulated or lower (67):
- IL17RC (interleukin 17 receptor C)
- TUBB6 (tubulin beta 6 class V)
- ATP2A3 (ATPase sarcoplasmic/endoplasmic reticulum Ca2+ transporting 3)
- AKTIP (AKT interacting protein)
- ADD3 (adducin 3)
- AKT1 (AKT serine/threonine kinase 1)
- ACTR5 (actin related protein 5)
- TRAPPC6A (trafficking protein particle complex subunit 6A)
- TG (thyroglobulin)
- ARID4B (AT-rich interaction domain 4B)
- CASP6 (caspase 6)
- ATRX (ATRX chromatin remodeler)
- SHB (SH2 domain containing adaptor protein B)
- CROCC (ciliary rootlet coiled-coil, rootletin)
- CYP1A1 (cytochrome P450 family 1 subfamily A member 1)
- AURKA (aurora kinase A)
- CCDC15 (coiled-coil domain containing 15)
- TMPRSS3 (transmembrane serine protease 3)
- ASGR1 (asialoglycoprotein receptor 1)
- SMNDC1 (survival motor neuron domain containing 1)
- DFFA (DNA fragmentation factor subunit alpha)
- DAXX (death domain associated protein)
- PTPRJ (protein tyrosine phosphatase receptor type J)
- BMAL1 (basic helix-loop-helix ARNT like 1)
- P2RY13 (purinergic receptor P2Y13)
- MOG (myelin oligodendrocyte glycoprotein)
- DDX47 (DEAD-box helicase 47)
- LILRB3 (leukocyte immunoglobulin like receptor B3)
- PMS2P5 (PMS1 homolog 2, mismatch repair system component pseudogene 5)
- BLOC1S1 (biogenesis of lysosomal organelles complex 1 subunit 1)
- HHLA1 (HHLA1 neighbor of OC90)
- CYP2A7P1 (cytochrome P450 family 2 subfamily A member 7 pseudogene 1)
- KNG1 (kininogen 1)
- CD24 (CD24 molecule)
- ARID5B (AT-rich interaction domain 5B)
- CASP3 (caspase 3)
- VPS72 (vacuolar protein sorting 72 homolog)
- PRDX6 (peroxiredoxin 6)
- ATP6V0C (ATPase H+ transporting V0 subunit c)
- MYL9 (myosin light chain 9)
- ANK2 (ankyrin 2)
- ARL3 (ARF like GTPase 3)
- CTNND1 (catenin delta 1)
- BLNK (B cell linker)
- AKAP13 (A-kinase anchoring protein 13)
- BRD4 (bromodomain containing 4)
- GZMB (granzyme B)
- C2CD2 (C2 calcium dependent domain containing 2)
- CLDN11 (claudin 11)
- CTF1 (cardiotrophin 1)
- DENND3 (DENN domain containing 3)
- GPER1 (G protein-coupled estrogen receptor 1)
- CYFIP2 (cytoplasmic FMR1 interacting protein 2)
- MYO1F (myosin IF)
- ACSL5 (acyl-CoA synthetase long chain family member 5)
- PDE4DIP (phosphodiesterase 4D interacting protein)
- RECK (reversion inducing cysteine rich protein with kazal motifs)
- FERMT2 (FERM domain containing kindlin 2)
- HESX1 (HESX homeobox 1)
- MTCL1 (microtubule crosslinking factor 1)
- KRT4 (keratin 4)
- LYRM1 (LYR motif containing 1)
- ASPN (asporin)
- BECN1 (beclin 1)
- TOX4 (TOX high mobility group box family member 4)
- GPR161 (G protein-coupled receptor 161)
- HILPDA (hypoxia inducible lipid droplet associated)

Gene set: CPC012 VCAP 6H-s1030-10.0
